BRD-K03884263
Homo sapiens, Harmonizome dataset LINCS L1000 CMAP Chemical Perturbation Consensus Signatures

Set type: small molecule perturbation
Association: gene-small molecule associations by differential expression of gene following small molecule perturbation
Measurement: gene expression by L1000 assay

Increased expression (282):
CFL1, PPIA, PNMA3, RPS18, RPL39, INPP1, INSL5, SMC4, TTYH1, SQOR, NUDT11, DRD5, CPA1, SERPINB2, MAP2, HNF4A, PPP1R1A, TCEAL2, PCBP3, CTRC, DUSP26, CRYBG2, MAML3, LILRA3, ASRGL1,
INS, PLA2G1B, GCG, PNLIP, WASF3, BAHD1, SLC17A6, MSL1, TDP2, CORT, HOXD10, B4GALT2, ARHGEF18, RASGRP2, MOGAT2, CTRB2, CR1, INSRR, RMI1, DOK5, HOXD11, SDK2, ASIC4, CSGALNACT2, IGF2-AS,
HOXD3, MACIR, DSC2, POLR3B, LRRN2, PNLIPRP1, RPL21, CDC6, MYD88, LSM14B, RPP38, CHRNA2, NKX2-2, RAD9A, NHERF4, GFPT1, CSTF3, TMPRSS11E, DUSP9, PPY, AUNIP, ADAM30, FAM182A, NPY, FBXL12,
RADX, ADAMTS7, MAD2L1BP, MYNN, APLP1, UBE2J1, CREB1, GNB5, LY6H, PTPRR, DNAH17, CELA2A, EIF3J, GMEB1, SPON1, LCP1, LGR4, CGRRF1, MROH7, PUS3, SYNDIG1, RPL30, NOTCH4, SPP1, VIPR2,
SLC6A11, LLGL2, GAD2, AQP8, ZFP36, SH3GL3, AAMP, PLCL1, CACNA2D3, SHISAL1, CCNH, LYZL6, LRRC8D, ZZZ3, RPL39L, FXYD3, RANBP3, MFAP3, SDHAF1, P2RX1, ASTE1, CCK, STEAP1B, PHKB, RFPL3,
USP8, ABT1, MAST3, OLIG2, RFPL1S, N4BP1, ELAVL2, RAPGEF3, MARCHF3, PNOC, PILRA, DMXL1, AFG2B, CAND1, SLC18A3, YTHDC1, LOXL3, SLC26A1, PCDHB12, ELAVL4, SCFD1, IL1A, RPS23, PNPLA2, MEIS2,
KCND2, RPS10, NCAPG2, BCL2L2, MXD1, CYP27B1, KRT10, AMFR, LDAH, VAPB, STMN2, PRRG4, NDUFAF1, PPP2R2B, RALB, CLINT1, BCAS2, TOX4, TSPYL5, NSUN3, VTCN1, INSM1, WT1, ATXN7L3B, TUBA1B,
PKNOX1, TGS1, CXCR2, SH3YL1, PPARA, CLCN1, PDIA5, CDK5R2, KAT6B, CD177, KDM4B, PTPRN, PCDHGB4, UBN1, KHDRBS2, LILRB2, AQP2, PDPK1, TTC1, CFAP70, ROPN1B, RPL7A, SST, RIOK2, TCL6,
ARSF, OSBPL11, PCDHA2, BAHCC1, CCND1, MYOM2, VCAN, UBE3C, GDAP1L1, KCNK5, UIMC1, CLCA4, GHSR, NUMB, IL6R, ARHGDIG, TONSL, DLAT, DPP6, CRHR1, LMCD1, ITM2C, MACROH2A1, ZNF205, KCNJ6,
PHLDA2, NMB, PLCH2, DOCK4, RASAL1, TRPV6, ATAT1, TSG101, RHO, CHTOP, JUN, IQGAP2, RPS21, GPR132, NAP1L3, GCLC, PRPF38B, ZNF493, STX11, GAS1, SLC16A7, PSME3IP1, NLRP3, EVX1, DNTT,
RPS6KB2, IL12A, HIBCH, POLG, PKD2L1, SYT5, AOC3, KCNF1, C2CD2L, GDPD2, PEG3, SIX6, SRPK2, NR1D2, LSR, TYRO3, RAD51, KLK1, ERC2, RPL27, RUBCNL, WFDC8, NR0B1, PRSS3, TRIM25,
CSPG5, GJB1, DGCR11, GIPC1, TYW2, RNF138, KCNN2

Decreased expression (329):
SCCPDH, VPS53, MTNR1A, ANKRD40, CEP112, CROCCP3, MID2, WSCD2, HEXA-AS1, RUNX2, EN2, KRTAP4-7, SUSD5, ZNF550, SCN1B, GNG13, SERTAD3, ADARB1, MAF, AGMAT, TRPC5, RPL13P5, TRAF1, SPATA20, FOXI1,
KRTAP1-3, STK25, RPS6KA6, NONO, ETFA, H2BC14, KCNJ9, PDK3, RIMS2, KCNJ3, GRM4, CRTAM, RANBP17, ANO10, GRIK4, CDK16, ACADL, CLTA, SLC25A42, TMEM8B, PRR14L, HTR1B, LTBP2, ANKMY1, PIK3IP1,
FAM13A, CGA, ATP2C2, CDR1, AP2B1, GABRA4, JADE1, PLP2, MAPRE3, TNFRSF9, ZIC4, TACR1, OR2W1, SLAMF1, SOCS7, MYCT1, ATP6V0A4, PHYH, CRYBB3, HYI, ARSA, ARHGEF5, ZKSCAN8, PRDM9, BDH1,
PDS5A, MRE11, APOE, TFDP3, MAB21L1, TRPV1, ABCC3, SPIN2A, LONRF3, ABCB11, IKZF2, LRCH1, SIX1, PECR, FYCO1, LATS1, SCNN1G, GPATCH2L, HOXA5, NFE2L3, BIRC3, LINC01278, EPS8L1, HLA-F-AS1, H2BC3,
DGKE, CST6, KRT84, ASPSCR1, PPM1H, BRD3, TNIP2, METTL16, HACD3, INVS, ZNF780B, TPCN1, SIX3, MED4, GRPR, VIPAS39, SYNPO, ALDH3B2, SLC25A16, WNT16, PCDHB1, GABRA6, PTEN, RGS11, PABPC1,
ADCY9, F2RL2, RGS17, PDK2, ZCWPW1, KLHL3, RFTN1, GEMIN8, H2AJ, CTF1, APEX2, CTPS2, FMO4, BTG2-DT, PODNL1, ABCB7, PNPLA4, DDB2, TMEM131L, LGALS8, HTR1D, MREG, FAM114A1, ATPAF2, SCRN3,
RRAGB, TSPAN9, UBE2Z, CLEC1A, KCNMA1, ITGA9, CYP7B1, PLEK2, DCAF16, VIM, CXCR4, C5AR2, SLC9A7, RBMX, ULBP1, ICAM1, CD163, SLC14A2, THBS3, HCRTR1, MBTD1, BAZ2B, JHY, SLC25A38, ADGRF5,
ATF7, EPAS1, PSORS1C1, CCNK, TLE3, VSX1, ACSF2, MTRF1L, STRA6, HSD3B1, GPR143, RRAS, HLA-DRB6, PLCB4, SCRT1, RASSF8, MCTP1, PARVB, FOXK2, TSR2, MARCHF6, ITPR2, FN3KRP, HHAT, REX1BD,
BPIFA1, SERPINB6, DHRS3, PDE12, BTG4, FZD2, TSC1, IL3, NSUN5, SLC34A2, CTC1, TCIRG1, RELB, GOLGA1, EPB41L4A, NAGA, EEA1, MCOLN3, NFKB1, SMARCAL1, LSM12, EMCN, TFE3, MACROD1, MRPS15,
ME1, SDC4, FBXW10B, IKBKE, SFTPB, GLB1L, NEK9, STS, DIPK2B, CACNA2D2, EPB41L5, RBMS2, FGF20, H2BC15, TRPM2, SPOP, FBXO22, C1QTNF1, RPL23AP32, NIPSNAP3B, PLOD1, GID4, TBX5, RARB, BTBD18,
APOBEC1, CYP2U1, RENBP, QSER1, ZNF639, IGFBP7, PDE1A, CD207, FZD8, MINDY1, LY6G5C, CFH, IL17RC, NFKBIA, FAT2, TRIM3, RBBP7, DAPK2, CD72, IL27RA, RPL3L, EXPH5, TNS3, WDR45, DALRD3,
GDAP1, RPL19, CPS1, PPFIA4, GUCY1A2, NDUFA10, MYLIP, ZNF532, ZNF638, MTARC2, HS3ST3B1, ABCB4, NME3, PRR14, FANCG, PAFAH2, ZNF544, NAV2, ASXL1, KRT33B, UGGT1, MLPH, GJB4, HCP5, ITM2B,
SIX2, DNMT1, PIR, HOXB7, SENP7, MTUS1, CD302, TMEM209, WFDC2, PEX7, DZIP3, PTPN4, KRTAP2-4, TEX15, DARS2, ART4, COX16, POU2F3, MON1B, ITPR3, FAT1, HDAC6, FOXN3, ACSS3, LUC7L3,
ASB8, BCL2L1, GARNL3, SERPINB9
